Silenced gene: RHBDF2
Species: Homo sapiens
Database: CM4AI KOLF21J CRISPRi Gene Perturbation Atlas, Harmonizome

Up-regulated genes (184):
ACKR1, ACP7, ANKRD20A1, ANKRD30B, ANKRD62, APOA5, AREG, ARHGAP36, ARHGAP9, ASB12, ATG101, BIRC7, BTLA, C20orf202, C8G, CALML5, CASQ2, CATIP, CBLN2, CD28, CDKN2C, CES4A, CETN2, CFH, CHI3L2,
CHRM4, COPZ2, CRYGA, DBH, DDI2, DDN, DDRGK1, DKK1, DMPK, DNAAF8, DNAI7, DOK2, EXOSC9, FAM111B, FAM153A, FANK1, FCRLB, FER, FETUB, FITM1, FNDC8, FOXC2, FRG2C, GALNT9, GALNTL5,
GARIN6, GATA5, GBA3, GJB3, GJD2, GLYATL3, GNGT2, GNPTG, GOLGA8K, GPR35, GRAP2, GRIA2, GSTT2, GSX2, GYPB, H4C12, HEPACAM, HLA-DRB5, HNRNPA1, HSDL2, HSF4, HSPA6, HTR3D, IFTAP, IKZF2,
IL10RA, IMMP2L, ISLR2, KAT6A, LCT, LIPJ, LONRF3, LRIT3, MAB21L3, MAGEB1, MAP6, MAS1, MGAT4D, MIPEP, MMP1, MOBP, MORN5, MTMR6, MYO7A, MYOZ2, MZB1, NAV1, NLRP2, NPC1L1, NPIPA8,
NRGN, OIT3, OPN5, OR13A1, OR51M1, P2RY10, PATE1, PAX8, PCDHA2, PCDHB14, PDZRN3, PGA5, PGBDF, PHGDH, PIBF1, PKD2L1, PLPP2, POLN, POU5F1B, PPEF2, PRXL2B, PSKH2, PTPN22, PXT1, RAET1E,
RIMBP2, RIMBP3C, RNASE6, RNF146, RNF150, SAA4, SAMD12, SCGN, SERPINB8, SFT2D1, SH2D6, SIGLEC11, SKOR2, SLC17A3, SLC17A6, SLC22A16, SLC22A8, SLC35B2, SLC4A1, SLC6A1, SLC6A12, SLC6A13, SPATS1, SPDYC, SPINK6,
SPMAP2L, SPNS3, SPO11, SQOR, STARD13, TACSTD2, TAF7L, TAS2R5, TAT, TBX2, TCN1, TFAP2A, THTPA, TMIGD2, TNFRSF14, TOX, TRDMT1, TRIM46, TTC16, TUBGCP2, TYR, UCN, UMOD, UPK1A, VWA3B,
WDR87, WFDC6, WNT1, WNT7A, XG, YY2, ZAP70, ZNF157, ZNF84
